Sprr2F Decreasing Reactive Oxygen GSE153010 1
Mus musculus, Enrichr library RNAseq Automatic GEO Signatures Mouse

Study: GSE153010
Set type: genes differentially expressed between conditions of a GEO RNA-seq study

Up-regulated or higher (250):
1810024B03Rik, 2310030G06Rik, 2510009E07Rik, 4930550C14Rik, A630076J17Rik, Abhd15, Actg-ps1, Adh1, Afp, Amdhd2, Anapc16, Antkmt, Apob, Apobec2, Apoh, Arl4a, Asb7, Asxl3, AU021092, B330016D10Rik, Babam2, BC022687, Bcat1, Bmal1, Bmi1,
Bmpr1b, Brk1, Btbd8, Cbx8, Ccdc92b, Cckar, Cdk2ap1rt, Cers1, Cfap20dc, Cfap70, Chchd1, Chmp2a, Clec14a, Cmc4, Cnpy2, Crebrf, Ctdspl, Cul9, Cym, Cyp2a4, Cyp2c69, Cyp2j9, Dbi, Dcun1d5, Defb29,
Dhrs7b, Dixdc1, Dpm3, Dynlt2b, Ecm1, Eipr1, Elof1, Erg28, Extl2, Faap20, Fam169a, Farsb, Fbxo46, Fez2, Fkbp14, Fmod, Ftsj1, Gfer, GM10038, Gm10643, Gm10941, Gm11839, Gm12461, Gm12788, Gm13394,
Gm14542, Gm14584, Gm17070, GM17349, Gm20523, GM21967, Gm28551, Gm3411, Gm42878, Gm4332, Gm4724, Gm8292, Gna12, Gng4, Gstm5, Gtf3c6, Guca2b, H2az2, H4c16, Hcar1, Higd1c, Htr1b, Htra1, Ifrd2, Il11ra1,
Irak2, Itpk1, Itpripl1, Kcnj8, Kcp, Khdrbs3, Ldhd, Mbl1, Mdp1, Med28, Met, Mettl16, Mettl23, Mfsd11, Mok, Mras, Mrpl53, Napepld, Ncam2, Nedd8, Nenf, Nfia, Npas2, Nr1h3, Nr2f6,
Nr3c1, Hrg, Nrxn2, Ntan1, Ocel1, Ormdl1, Otulin, P2rx5, Pax6, Pcyox1l, Pdxk-ps, Pdzd11, Pgm3, Phf5a, Pigk, Plscr4, Pmvk, Pnrc2, Pole4, Polr1e, Polr2j, Ppp1r10, Ppp1r14d, Prkd3, Proca1,
Psenen, Psma2, Psmb1, Psmb3, Psmc4, Psmd14, Psmd5, Rabggta, Ralgps2, Ramp3, Rap1a, Rassf3, Reep5, Rex1bd, Rexo2, Rfc2, Rhbdl1, Cck, Rnaseh2c, Rnf183, Romo1, RP23-121M22.6, RP23-281F13.1, Rpap3, Rpl7-ps9,
Rpl7l1, Rps6kl1, Rps7-ps3, Runx1t1, Rwdd1, Ryr2, Samd8, Sdc2, Sec11c, Sem1, Serpina1a, Sft2d1, Slc12a2, Slc13a4, Slc1a4, Slc22a28, Slc22a30, Slc25a30, Slc35b1, Slc35h1, Slc49a4, Slx9, Smim10l2a, Smim22, Spata1,
Spcs1, Spopl, Spsb3, St3gal3, Stbd1, STRA13, Strip1, Sufu, Sumo3, Taf10, Timm10b, Tm4sf4, Tmem140, Tmem14a, Tmem160, Tmem167, Tmem205, Tmem208, Tmem39b, Tmem45b, Tmprss11d, Tnn, Tomm22, Tpd52l1, Trappc5,
Trim17, Trmt112, Trnau1ap, Tspan33, Tubg1, Ugt2a3, Ugt2b37, Ulk2, Uqcc2, Usp37, Vill, Vipr1, Washc3, Wfdc3, Whamm, Yae1d1, Zfp444, Zfp637, Zfp771, Zfp87, Zfp937, Zfp942, Zkscan1, Znhit1, Znrd2

Down-regulated or lower (250):
Gsto1, Ralgapa2, Usp17la, Ccdc184, Cdh6, Mbd1, Dync2i1, Siglech, Spin4, Hrc, Piwil4, Zfp935, Eif2b3, Ppp1r12b, Nup93, Tmem132e, Tnni2, Sema7a, Hectd2, Plpp3, Cybrd1, Gm3650, Nktr, Hic2, Myh11,
Prrc2c, Cap2, Sipa1l2, P2ry2, Gm13204, Kif13b, Adat1, Id1, Hba-a2, Krabd3, Uck2, Itsn2, Tdrkh, Rbm33, Nedd4l, Crybg3, Khdc4, Lcor, Ifit3b, Hcfc1, Neb, Naa25, Gtf3c2, Wt1, Msh4,
Steap2, Slfn4, Gm42791, Gm10277, Map3k6, Sbf1, Tnfrsf21, Snw1, Cyyr1, Wnt6, Flnb, Nup188, Frmd4b, Sec24b, Hpcal1, Asap2, Apc, Usp40, Kif24, Ripor2, Smyd2, Kat6a, Zfp609, Dlg5, Snca,
Chd7, Mx1, Pgbd1, Efl1, Jag2, Paqr3, Ppip5k1, Ppp1r13b, B430203G13Rik, Lpo, Bhlhe41, Tshr, Alas2, Foxp1, Dgkb, Nup133, Caln1, Cxcr2, Pbx4, Dbndd1, Cep70, Gata5, Aqr, Susd5, Helz2,
AC182748.3, Akap17b, Msh5, Zfp934, Grhl1, Vasn, Fcor, Ddx19b, Arhgap21, Ube2o, Golgb1, Fbxl16, 4930426L09Rik, Synpo, Nbeal2, Synm, Gm10563, Senp1, Arhgef26, Fbxo38, Grik4, Per3, Gm9762, Acsf2, Nscme3l,
BC106179, 1700056E22Rik, BC022960, Pcdhb13, Pcdhga11, Atxn1l, Ect2, Dhx37, Sytl4, Myom1, Gm10778, Cdkl4, Wfdc1, Mn1, Tmem130, Myo15a, Rabep2, Mustn1, Sema5b, Cyren, Pacs2, Hbb-bs, Gsta1, Zcwpw1, Zfp335,
Slco1a8, Gsta4, Tmprss11g, Apold1, Elapor1, Sdad1, Cmtr1, Usp53, Phf2, Msl3l2, Gm28043, Sptan1, Kmt2a, Plekhg6, Ston2, Arsa, Cenpp, Gen1, Rmdn2, Kcnma1, AC168977.1, Slc9b2, E4f1, AW011738, Utp3,
Gm3883, Ccdc59, Wfdc21, Ralgps1, Polr3d, Plcg1, Mrip-ps, Rgs7bp, Depdc5, Cd274, Amigo2, Enah, Zbtb16, Rpusd1, BC064078, Srcap, Gm15542, Gja4, Fam184b, Phkg1, Hbb-bt, Pkib, Ldb3, Pkd1l3, Dvl3,
Arhgap28, Qrich1, Etv4, Lrrc8c, Pla1a, Usp28, Sik1, Rnf214, Rpl36a-ps2, Per2, Rrp15, Add2, Bicdl2, Aifm2, Hba-a1, Rps6ka5, Sipa1l3, Serpini1, Sack1b, Nectin1, Unk, Gm20458, Tead1, Fhip2b, Gpr137c,
2410002F23Rik, Cfap100, Lzic, Aard, Pdilt, Dnah12, Fstl3, Klf13, Vsx2, Trp53bp1, Gabra2, Rergl, Fndc3a, Ndst3, Arhgap44, Apoc1, Artn, Celf4, Papln, Or2y7, Pigm, Kit, Gnptab, Arhgef37, Moxd1
